Organism: Homo sapiens
Source: Harmonizome dataset LINCS L1000 CMAP Chemical Perturbation Consensus Signatures
Set type: small molecule perturbation
Association: gene-small molecule associations by differential expression of gene following small molecule perturbation
Measurement: gene expression by L1000 assay

Increased expression (211):
TIMP1 CFB NUP88 SPAG7 BCKDHA CD226 FLOT1 AVL9 PMF1 UCP2 HHAT SEC24C WSB2 PIP IGFBP6 NNMT AZGP1 GUCY1A2 AGTR1 IL36G PTPN6 PROS1 HPSE2 ARHGEF5 THNSL2
LYRM1 ADCY9 GALNT10 IFNA6 TBCB WNT11 ABHD2 MMP10 CRABP2 KRT14 CXCL14 ARAP1 DDAH2 TNNT3 H2BC14 NUP93 RCAN2 CD19 PANX1 IL37 KALRN SPAG6 PCOLCE MAGED2 KRT17
STATH RASIP1 BRMS1 PARL KCNK15 CCL19 SCNN1A ACVR1 TNIP2 SGK1 ARAF VOPP1 ARMH3 STAT5A HSPB8 PRAF2 GBF1 ASCC3 HIF1AN ELAC2 HSD17B8 NISCH GPKOW MC1R TRIM8
AMOTL2 CD248 MMS19 GMEB2 FZD10 NLGN1 EMID1 ITPKC RSF1 DCAF1 FUZ NOL10 NEUROG1 ALDH1A3 C1S GOLIM4 FZD1 GRM8 GTF2E2 BCCIP LSM6 UBXN1 FES WDR45 LSM5
CHMP6 UVRAG MTRR PSMC5 FIBP CCL21 TBC1D16 FRAT1 ATPAF2 ACADL ATP6V0A4 CSN2 SIX2 UBFD1 WWC3 PCBD1 BCL9 CUEDC2 TRPC3 SEH1L EIF2B5 TSR2 PTP4A2 OGFOD1 PTHLH
IRGQ CDS2 TEC SIX1 SOCS3 AKT1 CUTA KCNB2 VPS52 ALG8 FAM174B MYH2 MPZL1 ACKR3 DDX54 CLEC10A PTPRA PAOX GP2 GTF3C2 TLR2 APOLD1 GOT2 SACS BICD2
HRC PPRC1 SMUG1 TFPI TENM4 TBL1Y EDC4 SELL HYAL1 LGALS3BP CCDC22 VTN DMBT1 NEUROD4 LASP1 C5 ERC1 NCBP3 PDE1A LIMA1 WDR13 CAND2 RAB1B TPM3 VEGFD
IL24 CHMP7 SOX12 TNNI1 CELSR2 SRR ADGRA2 CXCR4 IQSEC3 KRT16 STAT6 SLC22A17 STX6 HNRNPD PPL LIFR MAP4K1 RBM10 COX7A1 KIAA0040 SPANXD PCBP4 ATP1B4 PAK2 TNFRSF1B
GNAT2 PAAF1 BMERB1 ERAP1 TTPA KDM4D F2RL2 TNFRSF10B SERPINA10 FCAR LIMS3

Decreased expression (202):
DENND4C MYO5C DNTT CSGALNACT1 CEBPD RMND5A PMS2P3 PCBP3 MEPE ST13 PGM5 BMP8A RNF14 ACOT11 ZBTB25 TUBAL3 TACR2 ATP4B DPP6 HIRA SLC7A7 SQOR NINL PFKFB2 PIAS1
PHEX RPL39 LRRC1 STIMATE DTWD1 KCTD5 FOXE3 KLHL9 EEF1AKMT3 FUT9 SMOX LLGL2 ADCY6 RHPN1-AS1 DBT MACROH2A1 SLC30A3 LGALS3 RNASE2 GRAMD1B CYP46A1 SLC16A10 PAWR GCG ZNF177
CLC ABCG2 PEX11A AMBN MNX1 GUK1 ADAP1 NTSR1 NPTN CCT8L2 CEP290 GAD2 HTR4 CD1E ECHDC1 POLE GPR132 ZNF589 GGA1 HOXD10 MRNIP NR0B1 JOSD1 LINS1 OAT
BRD1 UTRN PIP5K1B ACTL8 MAGEC2 ANGEL1 RNF19A PILRB MST1R H2AC25 PLA2G5 GABBR1 RAB23 ATP4A PCDH9 ZNF507 PARP16 RPS4X RAB25 NSUN5P1 ESRP1 CD2AP ALPG STK38L SMC4
ADPRM GAB1 KDM5B NUDT11 P2RY4 AIRE WASHC4 ZER1 MAGEB2 SLC28A2 COL8A1 SGSM3 SPATA7 AQP8 IRF5 PRSS3 PIP5K1A HHLA2 CNNM1 ZFYVE21 ID2 TMED3 LYST MLXIP AKAP17A
BCO1 AGPAT3 RPE RIBC2 RPL39L TRIM52 PMM1 REPS1 NSUN3 RTL8A ALK SCN2A PPP1R1A CLDN15 CHP2 BEST2 CYP27B1 RABL6 P2RX2 DTX3 SLC26A10P PRR5L NUMB WRAP73 ZNF235
RPS23 PEG3 RYR2 EVL ALKBH1 MYO1A ARL14 ADTRP HPCAL1 MYD88 CTSS TNFRSF11A LSM14B ATP5PF UTP6 MS4A12 EXO1 USP29 RAMP1 LIPF VAV3 CBLIF USP15 INAVA GGTLC2
TMEM158 LIAS C2CD2L AP4E1 CCL14 PAIP2B ELANE TMSB10 SERF2 FOXG1 EFHC2 TTLL3 GCHFR SIRPB1 CEBPB CD1B ASIC3 STAG3 SH2D1A TAS2R1 KCNMB1 IREB2 WASF3 CSDC2 OAZ2
GDPD3 SLC25A17

Gene set: BRD-K79494396
